Organism: Homo sapiens
Source: DSigDB
Evidence: expression signature from Connectivity Map microarrays

Up in HL60 cells (1):
- APP (amyloid beta precursor protein)

Up in MCF7 cells (2):
IFIT1 IFITM1

Down in PC3 cells (1):
APP

Compound: sulmazole
